Set: CPC016 HEPG2 6H-pd 198306-10.0
Species: Homo sapiens
Database: Enrichr library LINCS L1000 Chem Pert
Set type: genes differentially expressed after treatment with a drug or compound
Resource: https://clue.io/

Up-regulated or higher (50):
- ACKR4 (atypical chemokine receptor 4)
- ACOX1 (acyl-CoA oxidase 1)
- ADAMTS8 (ADAM metallopeptidase with thrombospondin type 1 motif 8)
- ADCY2 (adenylate cyclase 2)
- ADGRE5 (adhesion G protein-coupled receptor E5)
- ADH5 (alcohol dehydrogenase 5 (class III), chi polypeptide)
- APBA1 (amyloid beta precursor protein binding family A member 1)
- APOC4 (apolipoprotein C4)
- APOE (apolipoprotein E)
- ARIH1 (ariadne RBR E3 ubiquitin protein ligase 1)
- ASGR2 (asialoglycoprotein receptor 2)
- ATF7IP (activating transcription factor 7 interacting protein)
- ATXN2L (ataxin 2 like)
- B3GNT3 (UDP-GlcNAc:betaGal beta-1,3-N-acetylglucosaminyltransferase 3)
- BMP10 (bone morphogenetic protein 10)
- BRAP (BRCA1 associated protein)
- C1orf35 (chromosome 1 open reading frame 35)
- CFAP68 (cilia and flagella associated protein 68)
- CLDN15 (claudin 15)
- CLTA (clathrin light chain A)
- CNOT6 (CCR4-NOT transcription complex subunit 6)
- CRIPT (CXXC repeat containing interactor of PDZ3 domain)
- CUL5 (cullin 5)
- CYP1A1 (cytochrome P450 family 1 subfamily A member 1)
- CYP2W1 (cytochrome P450 family 2 subfamily W member 1)
- DMWD (DM1 locus, WD repeat containing)
- DPYSL4 (dihydropyrimidinase like 4)
- DTL (denticleless E3 ubiquitin protein ligase adapter)
- EAF2 (ELL associated factor 2)
- EFHD1 (EF-hand domain family member D1)
- EPOR (erythropoietin receptor)
- ERG (ETS transcription factor ERG)
- GYG2 (glycogenin 2)
- HMG20B (high mobility group 20B)
- HMOX2 (heme oxygenase 2)
- HRH3 (histamine receptor H3)
- IL13RA1 (interleukin 13 receptor subunit alpha 1)
- KCNH4 (potassium voltage-gated channel subfamily H member 4)
- LINS1 (lines homolog 1)
- MRM2 (mitochondrial rRNA methyltransferase 2)
- NFX1 (nuclear transcription factor, X-box binding 1)
- NUP62 (nucleoporin 62)
- PAX8 (paired box 8)
- PPWD1 (peptidylprolyl isomerase domain and WD repeat containing 1)
- PWP1 (PWP1 homolog, endonuclein)
- PYGL (glycogen phosphorylase L)
- SLC14A2 (solute carrier family 14 member 2)
- TM2D3 (TM2 domain containing 3)
- ZNF512B (zinc finger protein 512B)
- ZSWIM8 (zinc finger SWIM-type containing 8)

Down-regulated or lower (61):
CCDC40, CDC14B, HDAC6, CCL5, TMEM230, EDEM2, LEPR, OSGIN1, MELK, ENPP1, COL11A2, PLS1, ANK2, CD55, LINC00588, BAG3, CLEC7A, ATG9A, CNOT8, APMAP, ADAMTS7, SOX11, COL5A1, BNIP3, CHD8,
HINT1, HSPH1, MTCL1, DNAAF2, CD63, GOSR2, ARHGAP28, EML3, GNAT1, CARMIL1, CENPC, OR2W1, HCK, CA4, JPT2, H4C4, SH3BP5, PKLR, ITGA2B, IFI44L, DCPS, CEBPZ, ASB4, CREB3L1, EHMT1,
HUS1, DCP1A, RREB1, NPHS1, EIF5A, CCDC144A, CNOT3, DICER1, HLA-DRA, ACKR2, CACNA1D
